Gene list: Lobelanidine
Species: Homo sapiens
Database: Enrichr library LINCS L1000 Chem Pert Consensus Sigs
Set type: genes differentially expressed after treatment with a drug or compound
Resource: https://maayanlab.cloud/sigcom-lincs/#/Download

Up-regulated or higher (248):
LGR4, SKP2, HSPA4L, GABRP, TYMS, IRF8, SLC6A14, TXN, GNG10, ADAMTS5, LAMA4, GCNT3, KRT6B, SMAGP, ACAT2, P2RX1, RCBTB2, ATF7IP, PI3, ZFP36L2, TAOK3, APOH, CEBPA, BID, PITX1,
FASTKD5, PYCARD, ATP5MG, PDZK1IP1, FAM3C, SMAD1, FCGBP, PHKA1, ATP11B, SERPINB4, PDGFC, PSMD11, IDH1, EDN3, TYMP, KLK11, LYPD3, PLAGL1, S100A10, LMO2, NETO2, ALDH2, APOB, KRT16, MUC4,
CANT1, TCTA, LRRC40, DHRS9, KRT18, S100A7, NME4, GSTP1, PLBD1, NUSAP1, LAT2, SC5D, TMX4, PLCL2, HMGB2, MLLT3, MEIS2, SERPINB3, DLAT, RNF128, DUOX2, KRT6A, ZNF589, ADCY7, S100A8,
CD40, LCN2, VGLL4, HMBS, ASPH, CCR2, MDFIC, LTF, TMPO, ADGRL2, SERPINB9, UBAC1, LMO4, EN1, RALGDS, FABP7, COXFA4L2, ALDH3A1, SSX1, SPRR1B, KDM5D, KLK5, PSMB5, DCK, DEFB1,
EIF1AY, MX1, DAPK1, ROPN1B, DPP4, CENPU, JPT1, PEG3, PON3, KLHDC8A, ZWINT, ATP10D, MCM6, MPZL2, GAL, AKAP7, CDC20, SPTSSA, LRRN3, CDKN1B, AKR1B10, SSBP1, CYTH4, TEX10, KLK8,
CSTA, NOTCH3, CKS2, ITGB7, DSG1, FABP5, CHCHD3, BHMT2, FSCN1, F12, CD14, PROM1, SNCAIP, GOLM1, SPRR1A, PAGE4, CTSE, DENND4C, FGB, CDC42EP4, BLNK, SNRPA1, TRIM22, FGA, PCSK5,
RPS4Y1, MCM2, PCLAF, SPINK2, MAPK6, CNOT4, CHPT1, KLK7, HEBP2, S100A9, PKP1, LAD1, ABHD4, CA12, HMGCS1, PRC1, RHCG, TMC5, MCM5, LGALS1, RBM47, HOPX, DPYD, NOTCH2, ADAM28,
DPP8, RAD23B, ELP1, PLCXD1, TRIM32, HIRA, IMPA2, PON2, IARS2, KBTBD11, ISCA1, RRM1, MYO5C, ZNF586, KCTD12, TPM4, PEG10, KRT14, SINHCAF, FUT2, UBE2E1, STAM, PLS3, HLA-DMA, DDX3Y,
AHCYL2, MEOX2, KLF6, WASHC4, CLTB, CLCA2, SPRR2B, CHI3L1, ANGPT1, TMPRSS11D, SPINK5, SERPINB5, FOXM1, RGS2, KLK13, SELENOP, MBOAT7, DSG3, ME1, TMEM267, RNF138, TMEM255A, SP3, FGFBP1, ALDH1A1,
NT5DC2, KRT5, GALNT6, LPAR6, AHNAK, MTMR4, UBE3C, GSTA4, SQLE, CYB5R2, HMGN3, NUP205, ATP5MC3, ABCG2, NMU, IL1R2, SLC7A7, KRT15, YBX3, KLK10, PERP, LYZ, LY6D

Down-regulated or lower (240):
ABCC4, ACKR3, ACTG2, ADD3, ADH1B, ADIRF, ADRB2, AGO3, AGTR1, AKAP8L, ALCAM, ALDH1A3, ALDH3A2, ALDH6A1, ANO10, AP1S2, APLP1, APOBEC3B, APOD, AQP3, AREG, ASAH1, ASPA, ASPN, ATF3,
ATP1A1, AXL, BASP1, BCL2A1, BEX1, BIK, C2CD2, CACNA1A, CAV1, CBX6, CD44, CD9, CEACAM6, CEACAM8, CITED2, CLDN3, CLGN, CLIC4, CLU, CNN1, COL4A5, COL6A3, COMP, CPB1, CPNE1,
CRIP2, CRISP3, CRISPLD2, CSRP1, CST7, CTSK, CXCL12, CXCL3, DDIT4, DEFA4, DES, DIAPH2, DLX2, DNAJC12, DNAJC6, DUSP2, EBP, ECM1, EFNB2, EGR1, EIF2S3, EIF4A2, EIF5A, EMP2, ENPP1,
ENPP4, ETNPPL, F8, FABP4, FAP, FBXO11, FGF13, FLNA, FOSB, FTH1, FZD10, G3BP1, GCH1, GDI1, GFPT2, GPR137B, GREM1, GSTM3, GSTZ1, HIVEP2, HMOX1, HTRA1, ICAM1, IFI6, IFITM1,
IFRD2, IGBP1, IL11, IL6, IL6ST, IL7R, IMPDH2, INHBA, INSM1, IRX5, ITM2A, ITPR3, KCNJ15, KCNK3, KCNMA1, KCNS3, KLF5, KLF9, KRT7, L1CAM, LARP6, LGALS3BP, LOXL2, LRIG1, LUM,
MAB21L2, MAFB, MAGED2, MAL, MAN2A1, MARCKSL1, MCTP1, MFAP4, MGAM, MLPH, MMP3, MMP8, MNAT1, MPRIP, MT1F, MT1X, MYH11, MYL9, NAT1, NAV2, NEBL, NFASC, NKX2-2, NPTXR, NPY1R,
NR1D2, NRN1, OARD1, OGT, P4HA1, PAIP2B, PCK2, PCP4, PCSK1, PDE2A, PDE4DIP, PDP1, PIGT, PIP, PIP4K2A, PLAAT3, PLAT, PLEKHB1, PLP1, PLPP1, PPP1R15A, PTGES, PTGS2, PTH2R, PTP4A2,
QDPR, RCAN1, RNF167, RNF5, RRBP1, RRP8, S100P, SAT1, SCD, SCG5, SCNN1A, SCUBE2, SELE, SEMA3B, SEMA3C, SERPINI1, SH3BP5, SH3GL2, SLC14A1, SLC39A8, SLC44A4, SMC1A, SORBS1, SPOCK1, SPRY2,
SREBF1, SRPX2, ST18, STX1A, SUPT3H, SV2C, SYNJ2, SYT1, TAC1, TAGLN, TAPBP, TBX3, TCP11L1, TFF3, TFPI2, THBS1, TKTL1, TLR4, TM7SF2, TMEM184B, TMEM260, TMEM47, TMEM59, TNFAIP6, TOMM34,
TOX, TPBG, TSC22D3, TSPAN7, TUBB2B, TUFT1, UPK1A, UTP14A, VCAM1, WIF1, WSB2, YPEL5, YWHAZ, ZBTB38, ZIC1
